Organism: Homo sapiens
Source: Enrichr library LINCS L1000 Chem Pert Consensus Sigs
Set type: genes differentially expressed after treatment with a drug or compound
Resource: https://maayanlab.cloud/sigcom-lincs/#/Download

Up-regulated or higher (248):
A2M, ABCC5, ACSL1, ADAMDEC1, ADGRE2, ADORA2B, AIM2, APEX1, APOBEC3A, AQP3, AQP9, ATP11B, B4GALT5, BATF3, BBOX1, BCL2L1, BHMT2, BIRC3, BPHL, C1QA, C1QB, C2CD5, CALHM2, CALML3, CALR,
CBX1, CCL17, CCL8, CCNA2, CD14, CD163, CD209, CD53, CD58, CD69, CDC20, CHN1, CLDN8, CLEC4A, CNDP2, COPS7A, CP, CPVL, CRABP2, CRYBG1, CST7, CSTA, CTSK, CXCL10, CXCL14,
CYB5A, CYCS, CYTIP, DAPK1, DDX18, DDX39A, DNTT, DSC3, DSE, DSG1, DSG3, DUSP2, ECT2, EFNB2, EGF, EGR3, EMP1, ENC1, ENO2, ENPP2, EPHB2, EPHB3, FABP7, FANCG, FASN,
FBLN2, FCER1G, FCGR2A, FCGR2C, FGF9, FGFR1, FGL2, FSD1, FZD2, GABRP, GAS1, GBP1, GINS1, GJA1, GLUL, GNA11, GNA15, GPR137B, GPR65, GPR88, GZMB, HILPDA, HLA-DQB1, HMGCS1, HOXA10,
HOXB2, HOXB6, HOXB7, HSPA2, HSPA6, HSPA8, IDI1, IER3, IFITM2, IL15RA, IL1R2, IL2RB, IL7R, IMPA2, IPO7, ITGB1BP1, ITK, JCHAIN, KAZN, KBTBD2, KCNJ2, KLK6, KRT1, KRT10, KRT14,
KRT15, KRT16, KRT17, KRT2, KRT23, KRT5, KRT6A, KRT6B, LAPTM4B, LCP2, LMNA, LSM5, LY6D, MAD1L1, MAGED1, MAP3K8, MAP4K4, MED1, MIA, MKNK1, MME, MNDA, MRPS30, MRTO4, MSC,
MTMR4, MUC4, MUC5B, MYBL1, MYC, MYLK, NFAT5, NFKBIA, NMT2, NOTCH1, NTRK2, PBK, PCNA, PDHX, PDZK1IP1, PFKFB3, PFKL, PGAM1, PGK1, PI3, PLK2, PLPP3, PMP22, POLR2H, PRF1,
PROM1, PRR5, PSMB9, PSMD3, PTPRE, PUF60, RAP2A, RGL1, RGS1, RGS3, RIPOR2, RNASE1, RUNX3, RXRA, RYBP, S100A2, S100A7, S100A9, S100B, SACS, SAMSN1, SCGB1D2, SCGB2A2, SELENOP, SERPINA1,
SERPINB3, SERPINB4, SERPINF1, SFN, SFRP1, SFXN1, SGPL1, SKP2, SLC1A3, SLC25A11, SLC27A3, SLC2A1, SLC5A6, SMCO4, SNRPB, SNX10, SNX11, SNX5, SOCS1, SPARCL1, SPINK2, SPRR1B, SPRY1, SRGN, SSBP2,
STAB1, STK10, SUV39H1, TAF1D, TASOR2, TFEC, TIAM1, TIMM9, TMEM14A, TMEM176A, TMEM176B, TNC, TNFRSF8, TNFSF10, TNFSF4, TOP2A, TOX3, TRIM29, TWIST1, VCAM1, VPS72, XCL1, ZFHX4

Down-regulated or lower (244):
SEL1L3 CYBA HSPA1A KYNU S100P TSPAN1 BACE2 PEG3 SRPX XYLT1 ZNF586 DIPK1A CLIC3 FBXO21 MYO1D RBM47 GDE1 UBQLN2 MT1M ADD3 PDCD4 SCG5 DDIT3 ZNF419 NID2
COBLL1 RBP1 TSPYL1 TOB1 GATA6 LAMP5 ANOS1 ZNF415 ALDH3A1 HTATIP2 YPEL5 SLC43A1 DEFA4 LAMB1 CHGB HSPB8 MXRA5 NDN PPOX GNAS ATF4 PLAC8 ECM2 ANXA3 PPARG
ID3 GRK5 ATXN7L3B LDHB UCHL1 ARG2 CXCL8 ID1 DNAJC12 MAB21L2 GPRASP1 DPYSL3 P2RX5 SORBS2 ALAD DNALI1 VEGFC TCL1A STOM SCNN1A CEACAM5 MLF1 SEMA3C GULP1 EIF5A
DMTF1 PCSK1 TCF4 MAF PHLDA1 CKB MXI1 ST14 MT1F RNF10 TNFAIP3 LRBA TMT1A SLC30A1 CTH ALOX5 GPM6A PLEKHM1 C7 MDFIC LTF WASF1 MSMB SIK3 ARHGAP6
MALL IL6ST GPX7 CLC GSTM3 VLDLR AOPEP VCAN NBEA NR2F1 PLPP2 RPS27L OLFM4 STEAP1 SCYL2 PPP1R15A CCDC6 SPINT2 PTP4A2 ZSCAN31 COL14A1 HMGN3 SERPINE2 LXN PRKAR2B
PPP3CA AGR2 NUSAP1 NGRN RUBCNL PAIP2B VAT1 SLC7A11 G0S2 TESC KRT19 GREB1 PCP4 MAP7 PRNP NTM FST ASPN MARCKSL1 AEBP1 TPD52L1 TRIB3 SLC7A5 CRISPLD2 TAF7
WFDC1 DIRAS3 ASNS COTL1 SMARCA1 NUPR1 ALDH3B1 APLP2 CSGALNACT1 DKK3 ROBO1 RELB DMD CHMP4A TWSG1 ARMCX2 SRP14 QPCT LIMCH1 TCEAL2 POLR2I UGDH TG EPCAM IQCK
TBC1D1 HEBP2 CDH2 ELOB CRISP3 TFPI2 CLIC4 ZMYND8 EFHC1 ANXA2 SOBP CADM1 COL10A1 SORD NRCAM TSPAN8 TCN1 SPOCK2 FOSB OLFM1 GPD1L GNG11 BTG2 RPS4Y1 HTRA1
BANK1 TSPAN13 PCDH9 ZFPM2 FAM117A ZSCAN18 SPINK1 MKNK2 PLAAT3 PIP5K1B PPP1R13B ZNF532 WTAP IGFBP5 OFD1 DNM1L RBM34 INHBA ZDHHC11 CYP4B1 ALDH2 UST ING2 COX7C THBS4
PBX1 PEBP1 LTA4H WASHC4 CKAP4 THBD CXCL2 PSCA MAP1LC3B CPS1 PTK2 RANBP9 BLNK FHL1 CRIP1 S100A10 CADPS2 MAOA CES1

Gene list: Chloroform
